# ascorbic acid-6306

Organism: Homo sapiens
Source: Harmonizome dataset CMAP Signatures of Differentially Expressed Genes for Small Molecules
Set type: small molecule perturbation
Association: gene-small molecule associations by differential expression of gene following small molecule perturbation
Measurement: gene expression by microarray

Increased expression (99):
- ACTN2 (actinin alpha 2)
- AFF4 (ALF transcription elongation factor 4)
- ALG12 (ALG12 alpha-1,6-mannosyltransferase)
- ALK (ALK receptor tyrosine kinase)
- AP1M2 (adaptor related protein complex 1 subunit mu 2)
- ARHGEF1 (Rho guanine nucleotide exchange factor 1)
- ATP9A (ATPase phospholipid transporting 9A)
- BCAP29 (B cell receptor associated protein 29)
- C1orf21 (chromosome 1 open reading frame 21)
- CACNB1 (calcium voltage-gated channel auxiliary subunit beta 1)
- CALD1 (caldesmon 1)
- CBS (cystathionine beta-synthase)
- CCT6B (chaperonin containing TCP1 subunit 6B)
- CD300A (CD300a molecule)
- CDH4 (cadherin 4)
- CDV3 (CDV3 homolog)
- CLEC4E (C-type lectin domain family 4 member E)
- CNR2 (cannabinoid receptor 2)
- COPE (coat protein complex I subunit epsilon)
- CPNE7 (copine 7)
- CTNS (cystinosin, lysosomal cystine transporter)
- DLGAP1 (DLG associated protein 1)
- DMTN (dematin actin binding protein)
- DNAH7 (dynein axonemal heavy chain 7)
- DRC9 (dynein regulatory complex subunit 9)
- DTX2 (deltex E3 ubiquitin ligase 2)
- DTX2P1-UPK3BP1-PMS2P11 (DTX2P1-UPK3BP1-PMS2P11 readthrough, transcribed pseudogene)
- EFNA3 (ephrin A3)
- ELF3 (E74 like ETS transcription factor 3)
- EPB41L4B (erythrocyte membrane protein band 4.1 like 4B)
- FGFR1 (fibroblast growth factor receptor 1)
- FLJ11292
- GOSR2 (golgi SNAP receptor complex member 2)
- GPD2 (glycerol-3-phosphate dehydrogenase 2)
- HIPK3 (homeodomain interacting protein kinase 3)
- HLA-DPA1 (major histocompatibility complex, class II, DP alpha 1)
- HNF1B (HNF1 homeobox B)
- HOMER3 (homer scaffold protein 3)
- HOXB2 (homeobox B2)
- HTR1F (5-hydroxytryptamine receptor 1F)
- IL11 (interleukin 11)
- INPP4A (inositol polyphosphate-4-phosphatase type I A)
- IQCK (IQ motif containing K)
- KANK1 (KN motif and ankyrin repeat domains 1)
- KAZALD1 (Kazal type serine peptidase inhibitor domain 1)
- KCNAB1 (potassium voltage-gated channel subfamily A regulatory beta subunit 1)
- KCNS3 (potassium voltage-gated channel modifier subfamily S member 3)
- KLF4 (KLF transcription factor 4)
- L3MBTL1 (L3MBTL histone methyl-lysine binding protein 1)
- LLPH (LLP homolog, long-term synaptic facilitation factor)
- LPAR6 (lysophosphatidic acid receptor 6)
- LPCAT4 (lysophosphatidylcholine acyltransferase 4)
- MAK (male germ cell associated kinase)
- MBTPS2 (membrane bound transcription factor peptidase, site 2)
- METTL25B (methyltransferase like 25B)
- MLLT3 (MLLT3 super elongation complex subunit)
- MRC2 (mannose receptor C-type 2)
- MXD3 (MAX dimerization protein 3)
- NF2 (NF2, moesin-ezrin-radixin like (MERLIN) tumor suppressor)
- NME5 (NME/NM23 family member 5)
- NOP16 (NOP16 nucleolar protein)
- NRG1 (neuregulin 1)
- NXPH3 (neurexophilin 3)
- OSMR (oncostatin M receptor)
- PDZK1 (PDZ domain containing 1)
- PHLDB1 (pleckstrin homology like domain family B member 1)
- POFUT1 (protein O-fucosyltransferase 1)
- PTK7 (protein tyrosine kinase 7 (inactive))
- RSPH14 (radial spoke head 14 homolog)
- RUNX1 (RUNX family transcription factor 1)
- SAFB2 (scaffold attachment factor B2)
- SH2D3A (SH2 domain containing 3A)
- SLC12A4 (solute carrier family 12 member 4)
- SLC35C1 (solute carrier family 35 member C1)
- SLC46A3 (solute carrier family 46 member 3)
- SLC4A4 (solute carrier family 4 member 4)
- SOX15 (SRY-box transcription factor 15)
- SRSF1 (serine and arginine rich splicing factor 1)
- ST6GALNAC4 (ST6 N-acetylgalactosaminide alpha-2,6-sialyltransferase 4)
- STRN3 (striatin 3)
- SVEP1 (sushi, von Willebrand factor type A, EGF and pentraxin domain containing 1)
- TADA3 (transcriptional adaptor 3)
- TESPA1 (thymocyte expressed, positive selection associated 1)
- TFAP2A (transcription factor AP-2 alpha)
- TGFB2 (transforming growth factor beta 2)
- THRAP3 (thyroid hormone receptor associated protein 3)
- THRB (thyroid hormone receptor beta)
- TK2 (thymidine kinase 2)
- TLR4 (toll like receptor 4)
- TM4SF5 (transmembrane 4 L six family member 5)
- TMEM53 (transmembrane protein 53)
- TNFRSF25 (TNF receptor superfamily member 25)
- UBE3B (ubiquitin protein ligase E3B)
- WDR76 (WD repeat domain 76)
- WHRN (whirlin)
- WNT16 (Wnt family member 16)
- ZFP36L1 (ZFP36 like 1 zinc finger CCCH-type)
- ZNF276 (zinc finger protein 276)
- ZNF287 (zinc finger protein 287)

Decreased expression (98):
- EHD3 (EH domain containing 3)
- GNG7 (G protein subunit gamma 7)
- TOLLIP (toll interacting protein)
- SCD5 (stearoyl-CoA desaturase 5)
- BACH2 (BACH transcriptional regulator 2)
- STBD1 (starch binding domain 1)
- ARID3B (AT-rich interaction domain 3B)
- SLC8B1 (solute carrier family 8 member B1)
- ANKZF1 (ankyrin repeat and zinc finger peptidyl tRNA hydrolase 1)
- MUC3B (mucin 3B, cell surface associated)
- KIAA0232 (KIAA0232)
- URM1 (ubiquitin related modifier 1)
- CGREF1 (cell growth regulator with EF-hand domain 1)
- CHCHD3 (coiled-coil-helix-coiled-coil-helix domain containing 3)
- CISH (cytokine inducible SH2 containing protein)
- MNX1 (motor neuron and pancreas homeobox 1)
- INPPL1 (inositol polyphosphate phosphatase like 1)
- GTPBP2 (GTP binding protein 2)
- GAREM1 (GRB2 associated regulator of MAPK1 subtype 1)
- IFT56 (intraflagellar transport 56)
- TRPM4 (transient receptor potential cation channel subfamily M member 4)
- CENPO (centromere protein O)
- DDIT3 (DNA damage inducible transcript 3)
- SLC36A1 (solute carrier family 36 member 1)
- IDI2-AS1 (IDI2 antisense RNA 1)
- XPA (XPA, DNA damage recognition and repair factor)
- NHEJ1 (non-homologous end joining factor 1)
- ZNF197 (zinc finger protein 197)
- C1RL (complement C1r subcomponent like)
- ABHD8 (abhydrolase domain containing 8)
- ADPRM (ADP-ribose/CDP-alcohol diphosphatase, manganese dependent)
- ATP7A (ATPase copper transporting alpha)
- ATF7IP2 (activating transcription factor 7 interacting protein 2)
- GRWD1 (glutamate rich WD repeat containing 1)
- H1-3 (H1.3 linker histone, cluster member)
- KYAT1 (kynurenine aminotransferase 1)
- H2AC17 (H2A clustered histone 17)
- LRRC49 (leucine rich repeat containing 49)
- C1QTNF1 (C1q and TNF related 1)
- SIPA1 (signal-induced proliferation-associated 1)
- XRCC1 (X-ray repair cross complementing 1)
- TOR4A (torsin family 4 member A)
- IFT54 (intraflagellar transport 54)
- NR2C2 (nuclear receptor subfamily 2 group C member 2)
- RNF121 (ring finger protein 121)
- LOC100286895 (cell division cycle 27 homolog pseudogene)
- MCOLN1 (mucolipin TRP cation channel 1)
- MRPL28 (mitochondrial ribosomal protein L28)
- BIRC3 (baculoviral IAP repeat containing 3)
- RGS17 (regulator of G protein signaling 17)
- PRPH (peripherin)
- B4GALT2 (beta-1,4-galactosyltransferase 2)
- SLC12A9 (solute carrier family 12 member 9)
- ASAP3 (ArfGAP with SH3 domain, ankyrin repeat and PH domain 3)
- FAM50B (family with sequence similarity 50 member B)
- UNC119 (unc-119 lipid binding chaperone)
- FBXO46 (F-box protein 46)
- CHMP6 (charged multivesicular body protein 6)
- ZNF816 (zinc finger protein 816)
- ZNF324 (zinc finger protein 324)
- SPATA2L (spermatogenesis associated 2 like)
- NLRX1 (NLR family member X1)
- LRFN3 (leucine rich repeat and fibronectin type III domain containing 3)
- MAD1L1 (mitotic arrest deficient 1 like 1)
- RIGI (RNA sensor RIG-I)
- ZNF629 (zinc finger protein 629)
- MAST3 (microtubule associated serine/threonine kinase 3)
- CCNT1 (cyclin T1)
- CCDC88C (coiled-coil and HOOK domain protein 88C)
- HSD17B2 (hydroxysteroid 17-beta dehydrogenase 2)
- BSCL2 (BSCL2 lipid droplet biogenesis associated, seipin)
- NRTN (neurturin)
- CBR4 (carbonyl reductase 4)
- MFSD12 (major facilitator superfamily domain containing 12)
- LRRC20 (leucine rich repeat containing 20)
- CCDC85C (coiled-coil domain containing 85C)
- ZNF767P (zinc finger family member 767, pseudogene)
- NCSTN (nicastrin)
- POM121 (POM121 transmembrane nucleoporin)
- DHX38 (DEAH-box helicase 38)
- GABPA (GA binding protein transcription factor subunit alpha)
- PHKG2 (phosphorylase kinase catalytic subunit gamma 2)
- BCCIP (BRCA2 and CDKN1A interacting protein)
- ZNF358 (zinc finger protein 358)
- SCRN3 (secernin 3)
- SCN1B (sodium voltage-gated channel beta subunit 1)
- PDGFRL (platelet derived growth factor receptor like)
- FSD1 (fibronectin type III and SPRY domain containing 1)
- SERTAD3 (SERTA domain containing 3)
- CPA4 (carboxypeptidase A4)
- BRMS1 (BRMS1 transcriptional repressor and anoikis regulator)
- DNMBP (dynamin binding protein)
- BTF3P12 (basic transcription factor 3 pseudogene 12)
- ACAD10 (acyl-CoA dehydrogenase family member 10)
- TRAIP (TRAF interacting protein)
- CNNM4 (cyclin and CBS domain divalent metal cation transport mediator 4)
- RAB33B (RAB33B, member RAS oncogene family)
- H3C8 (H3 clustered histone 8)
